Organism: Homo sapiens
Source: Enrichr library LINCS L1000 Chem Pert
Set type: genes differentially expressed after treatment with a drug or compound
Resource: https://clue.io/

Up-regulated or higher (89):
- GYG2 (glycogenin 2)
- C5 (complement C5)
- CTBP2 (C-terminal binding protein 2)
- PCMT1 (protein-L-isoaspartate (D-aspartate) O-methyltransferase)
- RITA1 (RBPJ interacting and tubulin associated 1)
- NVL (nuclear VCP like)
- CORO1A (coronin 1A)
- MEIS3P1 (Meis homeobox 3 pseudogene 1)
- NREP (neuronal regeneration related protein)
- CPD (carboxypeptidase D)
- ERLIN1 (ER lipid raft associated 1)
- EMC7 (ER membrane protein complex subunit 7)
- CIAO3 (cytosolic iron-sulfur assembly component 3)
- CDH3 (cadherin 3)
- EZH1 (enhancer of zeste 1 polycomb repressive complex 2 subunit)
- HHLA1 (HHLA1 neighbor of OC90)
- MNAT1 (MNAT1 component of CDK activating kinase)
- FUS (FUS DNA/RNA binding protein)
- KIF5C (kinesin family member 5C)
- TBC1D1 (TBC1 domain family member 1)
- GPC1 (glypican 1)
- NALF2 (NALCN channel auxiliary factor 2)
- ITGB5 (integrin subunit beta 5)
- HNF4G (hepatocyte nuclear factor 4 gamma)
- PAX8 (paired box 8)
- RAB3GAP1 (RAB3 GTPase activating protein catalytic subunit 1)
- UBQLN2 (ubiquilin 2)
- BSPRY (B-box and SPRY domain containing)
- HBB (hemoglobin subunit beta)
- VWA7 (von Willebrand factor A domain containing 7)
- FBXL12 (F-box and leucine rich repeat protein 12)
- RHOV (ras homolog family member V)
- THY1 (Thy-1 cell surface antigen)
- HERC6 (HECT and RLD domain containing E3 ubiquitin protein ligase family member 6)
- ANXA4 (annexin A4)
- MTMR7 (myotubularin related protein 7)
- ANP32A (acidic nuclear phosphoprotein 32 family member A)
- NR0B2 (nuclear receptor subfamily 0 group B member 2)
- BCR (BCR activator of RhoGEF and GTPase)
- CFH (complement factor H)
- ZNF586 (zinc finger protein 586)
- DKK3 (dickkopf Wnt signaling pathway inhibitor 3)
- CAT (catalase)
- ZFP36 (ZFP36 zinc finger CCCH-type)
- DMAC2 (distal membrane arm assembly component 2)
- AP2S1 (adaptor related protein complex 2 subunit sigma 1)
- HOMER2 (homer scaffold protein 2)
- PHGDH (phosphoglycerate dehydrogenase)
- LSM14A (LSM14A mRNA processing body assembly factor)
- HAVCR1 (hepatitis A virus cellular receptor 1)
- CCL25 (C-C motif chemokine ligand 25)
- CLCNKB (chloride voltage-gated channel Kb)
- DSG2 (desmoglein 2)
- CCND2 (cyclin D2)
- DDX28 (DEAD-box helicase 28)
- UBE2C (ubiquitin conjugating enzyme E2 C)
- WASHC3 (WASH complex subunit 3)
- ALPK1 (alpha kinase 1)
- HDC (histidine decarboxylase)
- DTNA (dystrobrevin alpha)
- POLE2 (DNA polymerase epsilon 2, accessory subunit)
- NBR1 (NBR1 autophagy cargo receptor)
- CEP76 (centrosomal protein 76)
- PHKB (phosphorylase kinase regulatory subunit beta)
- NOX4 (NADPH oxidase 4)
- CEP131 (centrosomal protein 131)
- TAF4 (TATA-box binding protein associated factor 4)
- MELK (maternal embryonic leucine zipper kinase)
- ADAM22 (ADAM metallopeptidase domain 22)
- DICER1 (dicer 1, ribonuclease III)
- FSCN1 (fascin actin-bundling protein 1)
- ASRGL1 (asparaginase and isoaspartyl peptidase 1)
- ADCYAP1 (adenylate cyclase activating polypeptide 1)
- MAP2K2 (mitogen-activated protein kinase kinase 2)
- CD40 (CD40 molecule)
- ITGB1 (integrin subunit beta 1)
- HAX1 (HCLS1 associated protein X-1)
- CYP2J2 (cytochrome P450 family 2 subfamily J member 2)
- HSP90B1 (heat shock protein 90 beta family member 1)
- GADD45A (growth arrest and DNA damage inducible alpha)
- NCR3 (natural cytotoxicity triggering receptor 3)
- BAP1 (BRCA1 associated deubiquitinase 1)
- PTK2B (protein tyrosine kinase 2 beta)
- ITPR1 (inositol 1,4,5-trisphosphate receptor type 1)
- ADAM10 (ADAM metallopeptidase domain 10)
- HUNK (hormonally up-regulated Neu-associated kinase)
- FNBP1 (formin binding protein 1)
- DNAI2 (dynein axonemal intermediate chain 2)
- MRM1 (mitochondrial rRNA methyltransferase 1)

Down-regulated or lower (94):
SUGCT, CAPRIN1, CRYGC, DAXX, CRYGB, MMP2, NCK2, DRD1, NUP210, COPB2, ZNF839, ANK2, ZNF84, EIF1, ZP2, CLN3, RNMT, AICDA, UBE3C, IL1R1, POP4, DNAH3, ZNHIT6, STX4, HLA-DRA,
CALM1, ATP5MG, KCND3, RAB27A, RPAP1, AKAP13, ZNHIT2, KCNJ14, ADGRE5, MSH6, ERG, HAB1, LINC01565, CENPM, OCM2, ZSCAN12, BHLHE40, ZZEF1, ANKRD12, CYP2A7, KRT85, BCL2, APOC4, ACSBG1, ZRSR2,
COPE, BEND5, CD33, ARTN, KCNJ13, ZNF93, DRD5, CEP135, METTL4, CCL5, ZYX, LOC100170939, BABAM2, B3GALT1, USP22, ZNF787, SBSPON, CDC14B, TATDN2, ASAP3, BRCA2, USP14, RABEPK, CD81, APRT,
ASGR2, CASKIN2, ZPBP, ZNF79, ERAP1, MAMLD1, GCAT, CAPNS1, CCDC33, EAF2, ZNF783, ZNHIT1, CNOT6, DCAF8, AURKA, ZSCAN16, KCNH6, ZNHIT3, POLR1HASP

Gene set: CPC006 NCIH596 6H-manumycin a-10.0
